Gene list: CPC005 A549 6H-nsc 23766-10.0
Species: Homo sapiens
Database: Enrichr library LINCS L1000 Chem Pert
Set type: genes differentially expressed after treatment with a drug or compound
Resource: https://clue.io/

Up-regulated or higher (28):
DYRK1B BDKRB2 TCERG1 DKK3 ANK1 PTK2B AGRN KCNF1 BCR NOTCH1 DR1 JPT2 TLCD3A GLUL BIRC2 DCUN1D4 DTNA ALX3 CD80 DECR2 RNPS1 CCNF ATF7IP AP2S1 BMP15
BAX ITFG2 ADH5

Down-regulated or lower (52):
RACK1, SLC38A7, CEBPB, BAD, RIDA, MFNG, SPINK2, PODXL, ATXN2L, PIP4K2A, PLS3, KCNK5, ENTPD6, HTR2C, ZNF232, CBLB, CCL17, GDI2, SLC29A1, SLC30A10, COCH, CLN8, BCAT2, ASF1A, SRC,
ENSA, THAP12, LYRM1, CLN5, RFX1, PPP1R14B, IGHM, LINC00472, HTR3A, MSX1, RFPL2, COIL, KNG1, SQLE, PLXNA1, IFT74, AK2, LRRC15, SLC38A6, CDK13, CEP131, ZXDC, AKAP13, CLN3, PLP1,
PLSCR2, SPPL2B
